Organism: Homo sapiens
Source: Enrichr library LINCS L1000 Chem Pert
Set type: genes differentially expressed after treatment with a drug or compound
Resource: https://clue.io/

Up-regulated or higher (64):
KIF5C, CENPS, ZNF84, APBB2, ME2, AOX1, PLP1, ZP2, FBXO9, BAHCC1, ZYX, HSPG2, RNH1, PTPRF, PPIL2, GTSE1, DNAJB4, RAB11FIP2, ATP2B1, PLEKHH3, GPATCH1, BRD4, ADCY2, JPT2, TSKU,
POLR1HASP, FAM174B, GPR63, NPY, ZNF10, ZSCAN16, RGS2, ARHGAP28, FFAR2, APC2, SYK, ZNHIT1, DACH1, ZNRF4, AGL, BNC2, HCRT, CFI, ATXN10, ZRSR2, ZPBP, C5, CHRNG, HNRNPAB, NEU2,
NOS3, ZNF93, AKR1B1, ZNF839, ZZZ3, SLC38A6, CXCR5, EPHA3, AP3S2, NPEPL1, ZZEF1, HLA-DMA, ZSCAN12, ASIC2

Down-regulated or lower (50):
ABCA5, ADAMTS7, ADRB2, APOE, APRT, ATP6V0E2, C6orf62, CA9, CACNA1I, CALU, CALY, CCNC, CDC45, CEP85, COL2A1, DCC, DGCR6L, DNAJC9, DNASE2, DUSP4, ERG28, FZD7, GTF2E2, H2AC11, HMBS,
HMOX2, HSPH1, IFRD1, IGFALS, IL13RA1, KIR3DL1, KLHL27, MAPKAPK2, MELK, MFNG, NOTCH1, NR4A3, NTRK3, NUS1P3, PRKAR1B, PRKCI, PTK2B, PTPRF, RECK, SMC4, TDRD3, TMEM259, TP53BP1, ZNF132, ZNF232

Gene set: CPC014 HA1E 6H-s1176-10.0
